ULK1
Homo sapiens, Harmonizome dataset LINCS L1000 CMAP CRISPR Knockout Consensus Signatures

unc-51 like autophagy activating kinase 1.  (NCBI Entrez Gene Database, 8408)

Link: https://ncbi.nlm.nih.gov/gene/8408
Set type: gene perturbation
Association: gene-gene associations by differential expression of gene A following perturbation of gene B
Measurement: gene expression by L1000 assay

Increased expression (249):
KDM5D, S100A8, S100A9, EIF1AY, RPS4Y1, ZNF586, IMPA2, ACADVL, S100A7, PI3, SLC6A8, KRT16, TMEM158, HOPX, TMEM45A, GZMK, PRF1, AKR7A2, NXN, CST7, DEGS1, ENO2, GAPDH, COQ8A, CCL5,
USP7, CCL19, CXCL9, DSP, PTCH1, SPON2, TFF3, SLC25A11, FAM50A, DNAJA3, NELL2, PMEL, CD36, SPRR1B, MCOLN1, DDX3Y, GZMA, CALML5, IL2RB, PLA1A, ENO3, GZMH, USP9Y, KRT1, PLCB4,
AHNAK2, KCNN2, FOXM1, DVL1, S100A2, SEMA4C, GOLGA8A, AQP3, TNC, SRD5A1, AKT1, PCP4, SCD5, LGR5, SYNGR3, TGFB1, NKG7, ZBED1, MTCL1, GNAS, TACC3, EEF1A2, DES, CXCL14, SPRR2B,
TYRP1, LYPD3, RAPSN, TIMELESS, LRIG1, CTSA, TIMM13, STUB1, DNMT3A, PPL, TLN1, GNLY, PLCB3, MAFB, FSTL1, SPRR1A, MS4A1, LOXL2, NADK, IKBKE, PRAME, BCHE, DENND4B, SLC37A4, ITPR3,
CDC25B, CTSW, ABCC4, FKBP11, P4HB, IL1RN, CSK, JUND, CST6, MPRIP, RPS6KA1, PNPLA6, HAL, PKM, NVL, MITF, RBM6, EPHX3, GANAB, KRT2, DDX11, ICMT, MYBL1, VKORC1, NTS,
FAM162A, PRP4K, RNF187, KRT6A, FBLN1, MMP9, SLC7A5, TPP1, IGFBP3, ZNF692, DNM1, CDK19, IL7R, CMTR1, COL7A1, KRT17, NT5DC2, PCGF2, NQO2, COL6A1, NCKIPSD, KLRK1, RNF167, HLA-B, SLC25A1,
TSPAN9, SFN, MAGEA3, GRIA2, MICALL1, RRBP1, CLIC3, CUTA, NELFCD, TPX2, GPNMB, GBP1, GREM1, TROAP, SERPING1, DNMT3B, MINK1, CHERP, LORICRIN, UCKL1, PDZRN3, AURKB, RANGAP1, CENPT, GALNT11,
RXRA, NMU, AMDHD2, FASN, PACSIN3, CENPM, DSG1, POLD2, ITK, P4HA1, TLE5, GTF2H2B, CYP1A2, PARVB, CD8A, ACSL1, RAB26, PACSIN2, PRR16, CDKN2A, GPI, TSC2, PFKL, TIMM22, NCAPD3,
FANCG, LONP1, RPL10, DCT, SLC29A1, ZNF185, CD81, CENPB, GLOD4, CD2, TM7SF2, COLEC12, OGFOD3, GGCT, LUM, PMP22, HMG20B, NSFL1C, SLC75A1, NME3, NSMF, MAZ, KANK2, MGRN1, PFN2,
TRIM28, PKN1, TYR, NPTX1, LSM5, LAMB2, CD320, MMP1, ADRB2, CLUH, PLXNA1, CCL21, CCNL2, HDHD5, CTSV, ATP13A2, SERPINF1, LIG1, BSG, SMARCD2, ECM1, MYBL2, NIBAN1, THOC6

Decreased expression (249):
KRT19, ADD3, CASP10, F3, RGCC, CA2, DHRS2, CCN2, ID3, ABCG2, CYP4B1, IL1R1, ADIRF, ANXA1, TM4SF1, IFI27, OAT, ITM2C, FCGBP, CYBA, ALDH1A1, SGCE, RARRES1, AZIN1, ATF3,
PELI1, PEG3, PKP2, GABRP, XIC, AKR1C3, DKK1, CGRRF1, AKAP12, FZD6, FOLR1, ABAT, PTK2, SERPINA5, PTPRK, SPON1, TMEM243, CNOT4, SCRG1, AREG, MYB, CEP15, IL6ST, FAM107A, SH3TC1,
CFI, MSLN, CFH, FUT8, PLEKHF2, DHCR24, MYOF, VWA5A, IFT57, GNAQ, NEBL, EIF5, TSPAN3, PLSCR1, ACSL3, MYO5C, CXCL8, ZNF165, ACAT2, CLMN, AZGP1, TSPAN8, LCN2, CLIC5, LXN,
DNAJB9, S100A10, SCGB2A1, PTP4A1, TES, SC5D, PER2, PON2, DNAJC6, PLLP, GPRC5A, MYRF, MSMO1, ANXA3, NLGN4X, MACIR, ASCL1, CXCL2, AOC1, CHP1, SPINT2, IQCK, IL15, SCN3A, CDC42,
MAOB, BAALC, CNN3, ABCD3, PTGER4, TM9SF3, TFPI, INHBA, CLINT1, ARHGEF3, RCBTB2, TRAM1, MICB, EIF5A, ME2, SQLE, LEPROT, IFNGR1, SLC16A4, PIP, ID1, THBS1, ALB, KLF6, ANXA2,
PTHLH, CD200, GSTM3, GLIPR1, BPGM, VAMP8, NME5, ELF1, FN1, PROM1, TPPP3, WFDC2, H2AC6, FABP7, SERPINA3, STEAP1, SLC7A11, HHEX, CP, DUSP11, RBBP8, ENC1, KRAS, TMOD3, POLR2K,
ARHGAP29, AKR1C2, REEP5, KCNJ16, PEG10, RAPGEF5, LPAR6, RIPK2, PPP2CB, FAR2, GSTA1, SPINK1, KLK5, BTG2, ZBED2, RBM47, PLAU, CRIP1, G0S2, SIRT3, CKS2, SCNN1A, ID4, HMGCS2, OSBPL9,
PON3, DNTT, ARFGEF1, FLRT3, TMEM100, CHPT1, ASRGL1, JAK1, IMPA1, SNAP25, GOT1, ATP6V1C1, SPA17, GATM, TMT1A, ALCAM, IL27RA, CES1, CSRP1, TRIM22, F2RL1, B3GNT2, FAM171A1, DLD, POLR2D,
NT5E, UBR5, CLCA4, WWC1, ACVR1B, UGT2B28, LZTFL1, ATXN7L3B, UCHL1, TSPAN1, CSGALNACT2, GAS6, BZW1, GPX2, GALNT6, SOX9, SLC25A32, ANXA2P2, PLK2, ISG20, CPE, STK17A, NDNF, MECOM, LYPD1,
SRPX2, MINPP1, SFRP4, CHMP2B, SEL1L, EMP1, CANX, PEX2, SYT1, RBM3, PDZD8, BBOF1, B9D1, KLF10, KLK6, ARHGDIB, KHDRBS3, CLCA1, STON1, SLC1A1, ABLIM1, CMAS, PPARG, NEDD9
